# MAPK11

Organism: Homo sapiens
Source: Harmonizome dataset LINCS L1000 CMAP CRISPR Knockout Consensus Signatures
Set type: gene perturbation
Association: gene-gene associations by differential expression of gene A following perturbation of gene B
Measurement: gene expression by L1000 assay

mitogen-activated protein kinase 11. This gene encodes a member of a family of protein kinases that are involved in the integration of biochemical signals for a wide variety of cellular processes, including cell proliferation, differentiation, transcriptional regulation, and development. The encoded protein can be activated by proinflammatory cytokines and environmental stresses through phosphorylation by mitogen activated protein kinase kinases (MKKs). Alternative splicing results in multiple transcript variants. [provided by RefSeq, Mar 2014] (NCBI Entrez Gene Database, 5600)

Increased expression (249):
FABP4, TNFSF10, FIS1, CAV1, SNAP25, IFI16, STOM, CAV2, PSAT1, AKAP12, DEFB1, NRN1, ADH1B, COL15A1, XPO7, MYBPC1, CARMIL1, NIBAN1, CHN1, SYT1, LAMP3, AQP1, KRT17, KRT13, PDE4B,
RGCC, CSRP3, GRB7, CASP2, SERPINB9, GIMAP4, ALDH1A3, PLTP, SPRR3, S100A9, EIF2S3, SRSF1, MECOM, SCGB1A1, LCP1, MSX1, F13A1, SPARCL1, NTRK2, DNAJA3, FHL1, OXTR, VWF, CSRP2, SLPI,
BCAT1, LMO2, CHRDL1, AP1S2, PEA15, OAS2, GPM6B, COG5, SLC35G2, DAZAP2, S100A2, PDAP1, ACTA2, WFDC2, SERPINB3, SPARC, LUM, FXYD3, PTGES, GABRP, MAGEA3, NTS, EGFL6, ATAD2, BMAL2,
C3, IFI44L, PRNP, STATH, SET, FABP5, EGR2, MYO1C, SOX11, CLDND1, SELL, OAS3, GDE1, CFD, CCL4, GIMAP6, ALDH1A1, RDX, DEPP1, HILPDA, TRIM38, IFI27, IL1RN, KIF14, MME,
IFIT3, CD93, PRMT1, IFIT1, GANAB, TMEFF1, TGM2, DCTN4, TCF12, PRAME, HSP90AA1, APOL1, GALNT14, ASAP1, ACTB, ACTG2, TNFAIP2, IARS1, CFH, ITGB3, PTPRZ1, TUBB2A, HOXB7, MMP10, RBMS1,
GNAS, PPARG, MS4A4A, SFRP1, CASP7, CANX, UBE2H, SMC1A, CES1, ADIPOQ, TAL1, GYPC, CSTA, BIRC3, ERGIC2, LGALS3BP, PLP1, CHEK1, SORBS1, KIF18A, HERC5, IL15, HSPD1, MNAT1, COPA,
LY6D, MED6, KRT5, RBBP4, MTUS1, MYH10, HEY1, RHOA, MFAP4, LDB3, UPK1B, IER2, CX3CR1, BCL6, PBK, LHFPL6, BCHE, HSD11B1, ANXA1, AQP9, LAMA4, RSL1D1, SPTBN1, MSR1, A2M,
HLA-B, BAG2, CTTN, IMPDH2, HSP90AB1, ABLIM1, SERPINA3, PDZD2, ADCY3, LOX, GOLM1, CPOX, NCF2, LYVE1, ANO1, TMEM100, CDC6, MARF1, MUC5AC, HACD3, EEF1A2, PRKCH, RLN1, SERPINB4, AADAC,
CCNG1, ACKR1, APOBEC3A, IFNG, MIA, TPM2, SEMA3A, CD99, PRDX2, TCIM, S100A7, ATG5, TFAP2C, SORD, FIRRM, MNDA, FKBP11, RPS26, RSAD2, CDH5, ANP32A, ETNPPL, MT1E, IFI44, IGF2BP3,
LGALS13, TAF9B, CCNA2, MKI67, STEAP1, CAPRIN1, NKX2-1, OLFM1, SMC2, IRS2, AUH, UBXN7, HUWE1, PBX1, CNTN1, DLST, GNE, SLC22A4, NELL2, TP63, CHTOP, C1S, RASSF2, XRCC5

Decreased expression (249):
MAP7, HTRA1, IPO13, CXCL14, HS2ST1, CTSD, P3H2, TTC39A, PTK2B, GATA6, LCN2, PCP4, H1-2, SLC38A1, MBOAT7, PDGFRA, LAMP5, AMIGO2, GADD45A, CHI3L1, PHACTR2, AGR2, DLK1, SATB2, NDRG1,
QPCT, LGR4, DPP4, H2BC12, MUC2, VCAM1, TPSAB1, CLCA1, MMP9, DKFZP586I1420, LYN, LDOC1, FST, CA12, AOC1, FCGBP, CLDN3, PEG10, SERPINE2, ENC1, PERP, GLS, AMDHD2, OLFM4, STK26,
TIMM22, ZG16, PLAAT3, PLOD2, HEPH, DDAH1, TM4SF1, SPINK4, ATP8A1, PAPSS2, S100A10, COMP, CTSA, TES, DSP, MPC2, ALDH3A2, REG1A, KCNE4, MARCKSL1, SKAP2, SPATA20, CD177, DNAJB14, NPTX2,
TOX3, BGN, ACAA2, PGGHG, ISYNA1, CDH11, NINJ2, RNF19B, XYLT1, TARP, TGFBI, CDH17, SLC46A3, DYNLL1, LGALS4, PEG3, PRG2, NPC2, EFNB2, ANKRD10, FTH1, TSPAN4, GAS6, HLA-DQA1, FAM162A,
HPCAL1, SKIC2, RNF128, DACT1, COL4A3, QPRT, SFRP4, THBS1, DAAM1, ATG2A, LMNA, GALC, ATP2A3, SHB, PFKL, DEGS1, PHF1, CRLF1, ABHD2, SLC20A1, VAV3, LSM5, DACH1, PRSS3, H2BC5,
AKR7A3, MYO6, OSBPL10, CLC, TFF1, TMEM158, ELN, LXN, MINK1, NOX1, H2AC6, REG1B, TSPAN12, LGALS2, SLC47A1, PPP1R3C, SPRED2, TMEM176A, MYB, INAVA, CLTB, GUCA2A, GALNT1, SMPDL3A, DHRS2,
GOLGA8H, STUB1, PRKCI, SMPD1, COG2, SC5D, DNASE1L3, GGTLC1, CHFR, CPTP, CHKB, NOTCH1, ARL4C, COL2A1, KLK1, CAMP, KCNK5, GCG, PKP2, CTSH, FARP1, INHBA, SH3YL1, TRAPPC6A, MLLT3,
PLEKHM1, LYZ, MAF, CCN2, PPT1, EML3, ZNF83, SGSM2, ATP8B1, H2AX, NID2, TMEM14A, PLXND1, CALML3, ATP6V0A1, EXPH5, CDH1, ABCC3, PROM1, UGT2B17, GOLIM4, MAPK8IP3, DPYSL2, C2, TRIB2,
MICALL2, SNX7, ADSL, GSTM3, AEBP1, NOTCH2NLA, ARHGAP22, CTNND1, AFP, UGDH, TULP4, OPN3, TARDBP, KIF1A, DEPTOR, ZNF91, SPRY4, RRAGC, PRUNE2, COL16A1, GSE1, SPRY2, EFHD2, SLC29A1, PLXNC1,
EXOC3, GSTT1, GALNT3, POLR2L, FHOD1, RGS16, SMURF2, ANKRD11, UAP1L1, CXCL3, KDM6B, SLC25A14, SPINT2, RAB32, BAMBI, AHR, ICA1, KRT8, GRAMD4, LSR, GGT1, GRSF1, PPM1B, SIDT1

Link: https://ncbi.nlm.nih.gov/gene/5600
